# Mouse liver 6 months vs 26 months GSE20425 aging:370

Organism: Mus musculus
Source: Enrichr library Aging Perturbations from GEO
Set type: genes differentially expressed between older and younger samples
Resource: http://www.ncbi.nlm.nih.gov/geo/

Up-regulated or higher (329):
Syt17, Alg2, Ldlr, Nmb, Tmem176b, Arfgap3, Col22a1, Maf, Esrp1, Aldoc, Gli1, Irf9, Klk1, Igk-V1, Orm2, Casc3, Htatip2, LOC544903, Surf6, Ambp, Slc20a1, Ccl2, Nsdhl, Rpl35, Igkv12-46,
Nr1d2, D13Ertd205e, Igkv4-58, Ifitm3, Mmp14, Ptpn1, Pros1, Psmb8, Itih4, Pik3r1, Litaf, Sun1, Rnase1, Ly6e, Ostc, Apcs, Aspm, Ifi47, Cxcl1, Igk-V28, Junb, Hmx1, Ighg, Nme6, C1ql1,
Lrg1, Il1r1, Znhit3, Clp1, Igkv4-74, Scd1, Cfi, Tef, Gm4354, Cnr2, Ctsz, Nop58, LOC100044729, Gm20831, Phlda2, Birc5, Cyp7a1, Nab2, Cd5l, Brd3, Igkc, Tbc1d24, Stmp1, Creld2, Gm7676,
Dhcr7, Thrsp, Olfm1, BC094435, H2-Q8, Itih3, Irgm2, Rbp1, Tns2, Ctss, Lgals3, Tspan4, Mapk13, Hpx, Efna1, Abcb1a, Rpa2, Rps10, Slc3a1, Isg15, Pawr, Serpina12, H2-T11-ps, Amd2, Bcl6,
Cxcl14, Hmga1, Bex1, Spsb1, Gpx7, Rhou, H2-Q7, Slc41a1, H2-K2, Xtbd1, Sqle, Gadd45a, Orm3, Gm7334, Rps20, Ets2, Raet1a, Wfdc2, Psmb10, Rnf145, Mr1, Bhlhe40, Msmo1, Gjb2, Cystm1,
Mterf2, Igkv4-72, Syp, Mbd1, H2-T24, Ighm, LOC100505009, Il10ra, Apba2, Ackr3, Isyna1, Amot, Gtpbp4, Socs3, Gm10845, Pygb, Hp, Saa2, Card19, Nabp1, Tmem97, Igha, Orm1, Gm16374, Lpl,
Kng1, Aif1, H2-T22, Cdc42se2, Fbxw7, Slc35d1, Tsr1, H2-Q2, Cnn2, Slc39a7, Igtp, Ccna1, Piga, Ezr, Arsa, 6430706D22Rik, Lcn2, Fcho1, Rras, Psmb9, Bdkrb2, Stbd1, Surf4, Cyp51, Nr1d1,
Ifi27l2a, Rpl38, Gnl3, Txnrd3, Cog6, Rnase4, Tsku, Arx, C4bp, Mt1, LOC674800, Cks1b, Blnk, Saa-ps, Epb41, Rell1, Myo1f, Twf2, Mid1, Marchf5, Sri, Atp5mf, Tmed3, Myh9, Pprc1,
Igkv4-91, Insig1, Sftpd, Plscr1, Mt2, Igkv4-70, Ostf1, Bcl6b, Slc30a5, Gtf2b, Sptssa, Rbm3, Il1rn, Ccl9, Nek6, AW112010, Smarcc1, Fkbp11, Trp63, Igkv4-68, Ssr4, Eif2b4, Usp2, Fasn, Dbp,
Noct, Manf, Hspa5, Rrbp1, C4a, Shd, Bet1l, Susd6, Sc5d, AW121686, Sec61g, Hmgcs1, Hc, H2ac21, Fam3b, Lss, Gsn, Igkj1, Cyp2j6, Nifk, Zic4, Ifi27, Slc32a1, Rdh11, Prkdc,
Prmt1, Ddx51, Igkv4-71, Col4a3, H2-D4, Saa3, H2ax, Ighv1-74, Il13ra1, Cxcl12, Irf7, Apoa4, Jchain, Fabp5, Csad, Ifih1, Ighg2b, Lbp, Rraga, Map3k6, Tff3, Serpina10, Unc13b, Srebf1, Tspan3,
Tap2, Idi1, Eif2ak3, Acat2, P3h4, IghmAC38.205.12, Ndc80, Itgb3, Snrnp40, Rpl7-ps8, Ighv1-54, Ficd, Rab26os, Hmgcr, LOC434035, Fdft1, Cstf3, Igkv4-59, Ppan, Alas1, Ahr, Smad1, Nampt, Fam98a, Ifit3,
Glce, Ly6a, Krt8, Crip1, Stmn3, Cd53, Hsd17b1, Foxa3, Ighg1, Igkv4-55, Snca, Mvd, Prtn3, Upp2, Tagln, Dnajb9, Abracl, Plcd1, P2rx4, Igkv6-15, Bag3, Stat3, Pltp, Slc30a1, Tmem176a,
Mif, Clec3b, Prdm1, Ang

Down-regulated or lower (271):
1600012H06Rik, 2310061I04Rik, 6820431F20Rik, Aass, Abcc3, Acaa1b, Acadl, Acot1, Acsl1, Actg2, Ak3, Akap9, Aldh3a2, Amotl2, Angptl4, Anp32a, Aplp2, Apoa5, Arhgap5, Arhgef7, Arl5a, Bche, Bmal1, Bnip3, Btg1,
C80719, Ca14, Ca3, Calcoco2, Cavin2, Ccdc152, Ccng2, Cdh2, Cdkn1a, Ceacam1, Cela1, Cfap20, Chpt1, Cited2, Cldn1, Clic4, Clock, Cmbl, Cnot8, Cpeb2, Cpox, Cpt2, Crebrf, Creg1, Ctcf,
Ctse, Cyp2b10, Cyp2b9, Cyp2c29, Cyp2c38, Cyp2c39, Cyp2c67, Cyp3a16, Cyp4a10, Cyp4a14, Cyp4a32, Cyp4b1, Cyp4b1-ps2, Cyp4v3, Cyp8b1, D030029J20Rik, D15Ertd50e, D2Ertd63e, Dbt, Ddit4, Degs1, Dennd2b, Dhrs3, Dusp1, Dusp6,
Dynlt1b, E2f8, Ech1, Eci1, Ect2, Eid1, Eif4a2, Ell2, Elovl2, Elovl3, Ephx2, Erbb3, Erv4, Ethe1, Fabp2, Fam171a1, Fam216a, Fars2, Fcgr2b, Fermt2, Fgf1, Fkbp4, Fmo1, Fosb, Foxa1,
Foxa2, Fpgs, G0s2, G6pc1, Gadd45g, Gas1, Gclc, Rgs16, Gfm1, Gimap4, Gldc, Gna12, Grk5, Grpel2, Gsta2, Gsta3, Gstm6, Gtf2a1, Gucy1b1, H2bc4, Hagh, Hamp, Hivep1, Hmgcs2, Hnrnph3,
Hpd, Hpgd, Hsd17b11, Hsd3b2, Hsd3b6, Hsd3b7, Hsdl2, Hspa1b, Hyou1, Idh3b, Ifi203, Ifi211, Ifna5, Ifrd1, Igsf10, Inmt, Elk3, Keg1, Klf10, Klhl24, Klrb1b, Krtap6-1, Lactb2, Lgalsl, Lipa,
Lpin1, Lpin2, Lrrc58, Luc7l2, Mafb, Gck, Mapk14, Mapk9, Mcm10, Mdfic, Mef2a, Mme, Mrpl44, Mrps22, Mtm1, Ndrg1, Ndufaf4, Nedd1, Nfil3, Nnt, Npc1, Nr0b2, Nr3c1, Tec, Ormdl3,
Oser1, Pa2g4, Paip2, Pctp, Pde6a, Pdlim3, Pex13, Pfkfb1, Phldb2, Pigr, Plin2, Pmpcb, Postn, Ppp1r3c, Prdx6, Prdx6b, Prol1, Ptk2b, Ptma, Rab7, Rabepk, Ranbp9, Rbl1, Rbm18, Rbm39,
Rcn1, Retsat, Rhpn2, Rida, Rmnd1, Sar1b, Scgb1b2, Sephs2, Serpina3k, Serpinb2, Sesn1, Shoc2, Slc12a2, Slc22a28, Slc22a30, Slc25a25, Slc2a2, Smad7, Smap1, Smarca2, Smarce1, Snrpd3, Socs2, Sorbs1, Sord,
Sox2, Spart, Stab1, Stag2, Stx7, Syt1, Tardbp, Tasor, Tbcel, Me1, Tdo2, Tgds, Tgfa, Timd2, Tinf2, Tlcd4, Tmem131, Tmem150a, Tmem35b, Tmem45a, Tomm70a, Top2b, Trak1, Tubb2a, Tubb3,
Tubb5, Txnip, Tymp, Uba3, Ubqln1, Ugp2, Ugt2b34, Usp1, Usp21, Usp33, Vnn1, Wrnip1, Wsb1, Xcr1, Xlr3b, Yes1, Ythdf3, Zdhhc5, Zfp36l1, Zfp758, Zfp960

Study: GSE20425
